Gene set: CPC005 VCAP 24H-racephedrine hydrochloride-10.0
Species: Homo sapiens
Database: Enrichr library LINCS L1000 Chem Pert
Set type: genes differentially expressed after treatment with a drug or compound
Resource: https://clue.io/

Up-regulated or higher (7):
- AQP1 (aquaporin 1 (Colton blood group))
- CD1C (CD1c molecule)
- ECEL1 (endothelin converting enzyme like 1)
- GAPDH (glyceraldehyde-3-phosphate dehydrogenase)
- KIF18B (kinesin family member 18B)
- MARCKS (myristoylated alanine rich protein kinase C substrate)
- MYL9 (myosin light chain 9)

Down-regulated or lower (10):
AVEN, DTX2, KLHL20, MFNG, MTMR1, NAV2, NR4A3, OLFML2B, PCNA, ZNF10
